Organism: Homo sapiens
Source: Enrichr library LINCS L1000 Chem Pert Consensus Sigs
Set type: genes differentially expressed after treatment with a drug or compound
Resource: https://maayanlab.cloud/sigcom-lincs/#/Download

Up-regulated or higher (244):
A2M, ABLIM1, ACADVL, ACSL1, ADAM9, ADARB1, ADGRF5, ADGRL2, AGAP1, AKAP12, AKR1B1, AKT1, ANXA3, AP2A2, ARAP2, ARID1A, ARL4A, ARMCX2, ARMCX3, ASAP2, ASS1, ATP8A1, B4GALT3, BCAM, BHMT2,
BPGM, C1QA, C1QB, CADM1, CALD1, CASP10, CCDC86, CCL13, CCN1, CCN2, CD14, CD151, CD177, CD209, CD38, CDC20, CDC42EP3, CDH3, CDH5, CDK2AP1, CENPU, CHGB, CHN1, CLEC1A, COG5,
COL4A1, COL4A2, COLEC12, COQ8A, COTL1, CRY1, CSF2RB, CUX2, CXCL1, CXCL13, CXCL2, CXCL6, CYP1B1, CYP51A1, DAAM1, DAB2, DAPK1, DDAH1, DEGS1, DEPP1, DLC1, DLD, DNAJC12, DNAJC6, DNM1L,
DPYD, DPYSL2, DUT, EFNB2, EGR2, EIF1AY, EIF4G1, EMP1, ENO2, FASN, FBXL14, FGL2, FHL2, FIS1, FKBP11, FKBP1B, FOXO3, FUT1, FXYD6, G3BP1, GABRP, GCLM, GNAI1, GPER1, GUCY1A1,
GUCY1B1, HLA-DQA1, HMG20B, HMGCS1, HOXC10, IGFBP3, INSM1, JCHAIN, JUND, KCNJ2, KCNK3, KDM5D, KLF7, KLHDC10, LGALS1, LMNA, LPCAT1, LRP1, MAB21L1, MAOA, MCOLN1, MCTP1, MET, MFNG, MGLL,
MLLT11, MPDZ, MPPED2, MRPS2, MS4A4A, MTRR, MYBL1, MYCN, MYO1D, NBEA, NCK1, NCOR2, NEDD9, NES, NETO2, NFATC3, NFIB, NPDC1, NR2F2, NR3C1, NRCAM, NUCB1, NXN, OXA1L, P2RX5,
PAK3, PALLD, PCDH17, PDE2A, PEG10, PHACTR2, PILRB, PLK2, PLOD2, PLTP, PMP22, PNKP, PNMA8A, POGK, PPM1A, PROM1, PRSS8, PSIP1, PTGER4, PTHLH, PTN, PUM3, PUS7, QSOX1, RARRES2,
RASA1, RBFOX2, RBM48, RFTN1, RGS10, RGS5, RHOB, RNASE1, RND3, RNF19B, RPRD2, RTN1, RTN2, SACS, SAMD4A, SAMSN1, SAP30, SASH1, SCG2, SEC14L1, SERPINB3, SERPINB4, SHROOM2, SIGLEC1, SIX2,
SLC12A7, SLC16A1, SLC1A3, SLC5A6, SLC6A14, SMURF2, SNX11, SOBP, SORBS2, SOX11, SPOCK1, ST6GALNAC5, STAB1, STMN2, SWAP70, SYBU, SYT1, TACC2, TARBP1, TGM2, THBS1, TIE1, TIMM17A, TIMP3, TLK2,
TLR4, TMEM176A, TMEM176B, TMSB15A, TNFRSF17, TPD52, TPM1, TRIB2, TRIM37, TRIO, TSPAN4, TUBB2B, UCHL1, VEGFA, VWF, WASL, ZFHX4, ZKSCAN1, ZMAT3

Down-regulated or lower (245):
AKR1C1, PLLP, DMAC2L, ELANE, MGAM, TNFAIP3, CALB1, PCP4, KRT18, COX5B, ALOX5, ANXA9, ARHGAP6, HMGB3, TF, SERPINA6, DCXR, HOXA10, IFT25, NXT1, PAK1, S100A8, RBBP7, UGT2B28, MEF2C,
RNASE2, ADGRG2, EBP, EIF4EBP2, NQO1, NDUFB4, EIF5A, FGFR4, HGF, PDZK1, PLK1, SCGB2A1, FGFR3, AREG, AAMDC, PTGES, ECM1, PSCA, HAL, SLC16A5, A1CF, NDN, GINS1, YME1L1, LIN28A,
AP1M2, GSTM3, PRKCH, EAPP, DNAJC1, PSMB8, TMEM47, PRR13, MFAP3L, KRT20, KRT10, FXYD3, ATRAID, IKZF1, CYP4B1, ELF1, APOA1, SCGB1D2, TPRKB, FAM162A, DHRS2, AGL, EMX2, TCEAL2, IFITM3,
IRAK3, C7, S100A2, CTSO, UPK1A, TNNT1, CXCL8, COX6B1, HACD3, TBCB, PLP1, MYLK, HPGD, LAMA3, ID1, GCHFR, BPHL, ISOC1, JADE2, ZNF423, PLPP2, LAPTM4B, ZFPM2, USP11, HS3ST1,
TNS3, ID4, COL6A3, PLAAT4, ATP6V0B, COL1A2, VPREB1, PSMB9, CST3, SPINK1, LCP1, MSRB2, CNN1, CES1, CHEK2, PPIF, UQCRH, TGIF1, AMIGO2, S100P, SERPINA1, AGT, NDUFB11, MGST2, CYBA,
ESR1, NT5E, CHIT1, PEBP1, RCN2, GJA1, ID3, IFI30, HAMP, MR1, CEACAM6, STEAP1, CX3CR1, MS4A3, DECR1, DPEP1, ALG8, PLN, TCFL5, NSG1, SERPINA3, CTSH, TBC1D9, ACSL5, CRIP1,
PCM1, PRDX2, AGR2, ACTG2, G0S2, SRPX, TSPAN8, CFD, IFITM1, PHF11, CD200, PRPF4, FOSB, AQP3, SCUBE2, KRT8, TMBIM4, TMEM50B, SORL1, RNASE3, RNF167, CLEC11A, POLR2G, CXCL12, VAMP8,
EIF2S3, ALDOA, XRCC5, PLAUR, SCML1, ZNF91, CRISPLD2, GDF3, NQO2, CEP57, DEFB1, GRAMD1C, POLR2I, ADH5, PVALB, CD99, AKR1C2, DNAJA3, AK2, NEBL, SCGB2A2, ADD3, PLAAT3, NAT1, WNT5A,
CNOT9, TOB1, CETN2, GPX2, RCN1, OLFML3, APOB, PARL, AKR1B10, ALDH3B2, MPO, AKR1C3, NTS, ADIRF, SST, APOH, PPARG, F2RL1, ETFB, CYP4F3, AFP, RNF139, BST1, CTSV, FXYD5,
HMGCS2, TRMT112, U2AF1, SPCS1, FERMT1, ADAM28, GULP1, MDK, IKBKE, UBE2C, C2CD2, GSTA1, VCAN, SCNN1A, DIAPH2, DNTT, SCAND1, SERINC5, SERPINB1, STAR

Set: Pen
